Transcriptional Quiescent Muscle Vivo GSE97399 5
Mus musculus, Enrichr library RNAseq Automatic GEO Signatures Mouse

Study: GSE97399
Set type: genes differentially expressed between conditions of a GEO RNA-seq study

Up-regulated or higher (250):
Or6b1, Or10ak14, Gm29178, GM29289, Vmn2r-ps24, Gm28665, Galntl5, Igkv9-123, Vmn1r62, Gm19932, Or13c3, Traf5, Gm21943, Gm44083, Gm5454, Gm28146, Or4f4-ps1, Or6c201, Speer1k, Ptges3-ps, Gm18796, Gm21719, Gm43225, Gm29000, Gm28768,
Gm21292, Gm8005, Gm30638, Gm20854, Gm43308, Gm43491, Gm29281, Ddx3y, Gm3149, Cpa3, Sult1e1, CH36-169F23.5, Esp16, Gm28328, Esp15, Gm14385, Gm29534, Gm28597, Or1l8, Cyp2j12, Gm14147, Ssty2, Gm29644, Gm28917, Or52m1,
Gm21977, Gm13183, Vmn2r-ps72, RP24-111G17.11, Gm27047, Or5k15, Gm21440, Pramel53, Klrb1, Gm8279, Gm20852, Gm14390, Aadacl2fm3, Gm28270, Gm38149, Gm18689, Tas2r145-ps3, Gm8709, Gm28848, Vmn1r-ps80, Vmn1r137, Gm20821, Gm15560, Acss3, Vmn2r-ps20,
Gm29179, Slfn9, Gm21035, Fau-ps2, Gm17521, Pramel43, Oc90, Gm20831, Gm28533, Gm28136, Gm2907, Gm21394, Gm3563, Gm6558, Or5aa3-ps1, Rad21l, Vmn1r155, Gm20803, Gm21858, Sly, Gm29546, Vmn1r130, Vmn1r107, Gm29573, Or6c69,
Gm20806, Gm21064, Or4p8, Gm28919, Gm21034, Or52e8, Vmn1r-ps24, Sult3a2, Gm29366, Gm15303, Gm5319, Trav7-6, Vmn1r13, Gm28637, Or5b3, Gm12888, Vmn2r-ps36, Vmn1r257, Gm12903, Gm28843, Gm28079, Gm28396, Gm31511, Or4x6, Dppa1,
Gm29528, Or5an1c, Gm43083, Gm28253, Gm14404, Gm37878, Gm20736, Zfy1, Gm21638, Gm29558, Vmn2r-ps42, Gm37492, Gm29526, Zfy2, Gm32033, Gm3127, Gm2869, Gm17177, Ptma-ps1, Glb1l3, Or1m1, Or52e19b, Gm6348, Gm28990, Gm29085,
Or5h26, Gm20523, Gm18843, Pgk1-rs7, Alb, Or2b7, Gm18797, RP23-442K7.4, Pramel35, Ryr3, 5730480H06Rik, Gm42451, Gm29159, Or4k46-ps1, Gm20773, Gm13729, Gm21874, Smarca5-ps, Gm7895, Gm29633, Gm29474, Gm5596, 4921509O09Rik, Gm28330, Gm21854,
Gm11550, Gm20837, Abca5, Gm33815, Gm9242, Gm20917, Gm28969, Gm20825, RP23-63I1.7, Gm21036, Pramel23, Gm18513, Gm3675, Trav6-1, Or2t48, Gm5537, Gm21894, Or11a3-ps1, Ncoa4-ps, Gm7494, Gm13788, Vmn2r118, Vmn1r152, Gm15877, Eif2s3y,
Vmn1r157, Gm34015, Gm28788, Gm12607, Gm14129, Gm2367, Gm21425, Gm14896, Gm8486, Hesx1, 9230109A22Rik, Gm28145, Gm18012, Gm13040, Vmn2r29, Gm29195, Gm29377, Vmn1r165, C3, Gm28303, Vmn2r-ps74, AC163611.1, Gm21454, Usp9y, Gm20811,
Zfp708, Or8b41, Gm14336, Gm18185, AC168977.2, Gm21088, Gm12507, Pramel59, Gm9496, Idi1-ps1, Vmn1r232, Gm43978, Gm21118, Skint9, Gm21760, Vmn1r87, Gm15305, Gm6726, Uba1y-ps2, Gm28749, Vmn1r179, Or9q1, Gm21820, Or5ak25, Vmn1r-ps65

Down-regulated or lower (250):
5031439G07Rik, Abhd17c, Adcy2, Adnp, Aebp2, Agap3, Ahcyl, Akt1, Ankrd11, Anp32b, Anxa3, Arf5, Arglu1, Asxl1, Atn1, Atp5me, Atp5mf, Atp9a, Atxn2, Atxn7l3, Axin1, Bag1, Bax, BC005537, Bcl7c,
Bptf, Brd1, Brpf3, C1galt1, CAAA01147332.1, Cables2, Card19, Ccdc71l, Ccn2, Ccnyl1, Cdk13, Cdk2ap1, Cdkn1c, Cebpb, Cenpb, Cep170b, Ckap4, Clcf1, Clstn1, Cmip, Cox7a2, Crip1, Crtap, Csnk1g2, Ctdnep1,
Cul3, CYHR1, Dapk3, Diaph1, Dlgap4, Dmwd, Dnajc21, Dnttip1, Dvl1, Dyrk1a, Egln1, Eid2, Eno1b, Erdr1x, Evl, Fam120a, Fam193b, Fbrsl1, Fbxl17, Fbxo11, Fbxo33, Fndc10, Foxk2, Foxo6, Furin,
Gatad2a, Git1, Glrx5, Gm10036, Gm10243, Gm12481, Gm12896, Gm13841, Gm13889, Gm15666, Gm7887, Gm8203, Gm8210, Gna11, Gna12, Gnb1, Grk2, Gsk3a, Hdgf, Heca, Hnrnpa0, Hnrnpab, Hoxd8, Hras, Ier5,
Ier5l, Ilrun, Irf2bp2, Itgb5, Jdp2, Kcmf1, Kdm1a, Kdm6b, Khdrbs3, Kif13a, Klf13, Klf4, Kmt2b, Kmt5a, Larp1, Larp1b, Lars2, Lemd2, Lrp3, Map1lc3a, Map4k4, Marcks, Mast2, Maz, Mbd2,
Mbd3, Mex3c, Mex3d, Mgat4b, Mprip, Mrpl52, Mta1, Mtss2, Myh14, Nfix, Nfkb1, Nlgn2, Nr2f6, Olfm1, Osbp, Pabpn1, Pcbp1, Pcdhga8, Pdgfa, Phc2, Phf2, Pik3ca, Plekhm2, Pmepa1, Pold4,
Ppp1r12c, Ppp1r14b, Ppp2cb, Ptms, Pura, Purb, Qki, Rab21, Rab35, Ranbp9, Rapgef1, Rbm15b, Rcc2, Rcor1, Reps1, Rfxap, Rnf19b, Rnf217, Rnpepl1, Rpl10, Rpl10a, Rpl11, Rpl12, Rpl21, Rpl34,
Rpl35, Rpl35a-ps2, Rpl35a-ps3, Rpl35a-ps4, Rpl35a-ps6, Rpl36a-ps2, Rpl37, Rpl41, Rpl9-ps7, Rps10, Rps12l1, Rps15, Rps16, Rps17, Rps21, Rps26, Rps27l, Rps8, Rxra, Ryk, Samd1, Sap30l, Sav1, Sbsn, Selenon,
Serpine1, Sfpq, Shb, Ski, Slc6a8, Slk, Smad4, Smad6, Smap1, Snrpd2, Sphk1, Sppl3, Spred1, Srsf2, Ssbp3, Tada2b, Tagln, Tdg-ps2, Tead1, Tent4a, Tesk1, Tmem160, Tmem200b, Tmem259, Tmem265,
Trir, Ttc19, Ttc7b, Ube2m, Ube2r2, Ube2z, Uba52, Ubn1, Ubr5, Uqcr11, Usp7, Whr1, Wsb2, Wtip, Xkrx, Ybx1, Ybx3, Zcchc14, Zdhhc18, Zfp653, Zfp771, Zfpm1, Zfta, Zmiz2, Znrf2
